Signature: C646 (CHEMBL1797936)
Species: Homo sapiens
Database: PTMsigDB
Category: sites that change under a drug in P100 assays

Proteins with sites that go up (68):
- AJM1 (apical junction component 1 homolog): S109 up
- AKAP12 (A-kinase anchoring protein 12): S1328 up
- ALS2 (alsin Rho guanine nucleotide exchange factor ALS2): S1335 up
- ASCC2 (activating signal cointegrator 1 complex subunit 2): T233 up; S713 up
- ATRX (ATRX chromatin remodeler): S316 up
- BIN1 (bridging integrator 1): S331 up
- C11orf58 (chromosome 11 open reading frame 58): S17 up
- CARHSP1 (calcium regulated heat stable protein 1): S30 up
- CD2AP (CD2 associated protein): S458 up
- CDC42BPA (CDC42 binding protein kinase alpha): S1629 up
- CDC42BPB (CDC42 binding protein kinase beta): S1690 up
- CENPC (centromere protein C): T130 up
- CEP170B (centrosomal protein 170B): T485 up
- CFL1 (cofilin 1): S3 up
- CLASP2 (cytoplasmic linker associated protein 2): S507 up; S596 up
- DAB2IP (DAB2 interacting protein): S978 up
- ERC1 (ELKS/RAB6-interacting/CAST family member 1): S21 up
- FBL (fibrillarin rRNA 2'-O-methyltransferase): S124 up
- FLNA (filamin A): S1533 up; S2414 up
- GIGYF2 (GRB10 interacting GYF protein 2): S30 up
- HERC2 (HECT and RLD domain containing E3 ubiquitin protein ligase 2): S2454 up
- HMGN5 (high mobility group nucleosome binding domain 5): T31 up
- HNRNPA2B1 (heterogeneous nuclear ribonucleoprotein A2/B1): S29 up
- HNRNPK (heterogeneous nuclear ribonucleoprotein K): S216 up; S284 up
- HSPB1 (heat shock protein family B (small) member 1): S199 up
- HUWE1 (HECT, UBA and WWE domain containing E3 ubiquitin protein ligase 1): S3555 up
- KAT7 (lysine acetyltransferase 7): T88 up
- KLC2 (kinesin light chain 2): S610 up
- LARP1 (La ribonucleoprotein 1, translational regulator): T785 up
- LIMCH1 (LIM and calponin homology domains 1): S231 up
- LMNA (lamin A/C): S404 up
- LMNB1 (lamin B1): S391 up
- MAGED2 (MAGE family member D2): S206 up
- MAP4 (microtubule associated protein 4): S806 up
- MPRIP (myosin phosphatase Rho interacting protein): T542 up; S326 up
- MTFR1 (mitochondrial fission regulator 1): S119 up
- MTMR4 (myotubularin related protein 4): S961 up
- NCOA5 (nuclear receptor coactivator 5): S126 up
- NKTR (natural killer cell triggering receptor): S379 up
- NUCLEOLIN (nucleolin multifunctional protein): S67 up
- PARVA (parvin alpha): S19 up
- PCYT1B (phosphate cytidylyltransferase 1B, choline): S315 up
- PFKFB2 (6-phosphofructo-2-kinase/fructose-2,6-biphosphatase 2): S466 up
- PPP1R12A (protein phosphatase 1 regulatory subunit 12A): S995 up
- PUM1 (pumilio RNA binding family member 1): S209 up
- PXN (paxillin): S85 up
- RNPS1 (RNA binding protein with serine rich domain 1): S266 up
- ROCK2 (Rho associated coiled-coil containing protein kinase 2): S1361 up
- RPL34 (ribosomal protein L34): S12 up
- RPLP1 (ribosomal protein lateral stalk subunit P1): S104 up
- RPS6 (ribosomal protein S6): S236 up
- RTKN (rhotekin): S106 up
- SCAF11 (SR-related CTD associated factor 11): S796 up
- SENP1 (SUMO specific peptidase 1): S157 up
- SEPTIN7 (septin 7): T332 up; T426 up
- SH3GL1 (SH3 domain containing GRB2 like 1, endophilin A2): S288 up
- SIN3A (SIN3 transcription regulator family member A): S10 up
- SLAIN2 (SLAIN family member 2): S366 up
- SYNPO (synaptopodin): S784 up
- TK1 (thymidine kinase 1): S13 up
- TPD52 (tumor protein D52): S171 up
- TRA2A (transformer 2 alpha homolog): T202 up
- USF1 (upstream transcription factor 1): S186 up
- USF2 (upstream transcription factor 2, c-fos interacting): S222 up
- USP19 (ubiquitin specific peptidase 19): S183 up
- WDR44 (WD repeat domain 44): T219 up
- WDR62 (WD repeat domain 62): S1123 up
- ZNF462 (zinc finger protein 462): T1008 up

Proteins with sites that go down (52):
- ATXN1L (ataxin 1 like): T330 down
- FEZ1 (fasciculation and elongation protein zeta 1): S316 down
- RBM23 (RNA binding motif protein 23): S140 down
- ARHGEF12 (Rho guanine nucleotide exchange factor 12): S41 down
- MSL2 (MSL complex subunit 2): S345 down
- PSMA5 (proteasome 20S subunit alpha 5): T55 down
- NUMA1 (nuclear mitotic apparatus protein 1): S1840 down
- PDS5B (PDS5 cohesin associated factor B): S1383 down
- BRIP1 (BRCA1 interacting DNA helicase 1): S206 down
- CDK1 (cyclin dependent kinase 1): Y15 down
- DBNL (drebrin like): T291 down
- NPM1 (nucleophosmin 1): S70 down
- AKT1S1 (AKT1 substrate 1): S183 down
- PML (PML nuclear body scaffold): S505 down
- MAP3K2 (mitogen-activated protein kinase kinase kinase 2): S153 down
- PCM1 (pericentriolar material 1): T1294 down
- SH3BP4 (SH3 domain binding protein 4): S246 down
- FKBP3 (FKBP prolyl isomerase 3): S152 down
- ARHGAP23 (Rho GTPase activating protein 23): S423 down
- SMG7 (SMG7 nonsense mediated mRNA decay factor): S781 down
- HNRNPU (heterogeneous nuclear ribonucleoprotein U): S4 down
- NOLC1 (nucleolar and coiled-body phosphoprotein 1): S538 down
- SSH3 (slingshot protein phosphatase 3): S9 down
- PPIG (peptidylprolyl isomerase G): T358 down
- REXO4 (RNA exonuclease 4): S15 down
- SRSF11 (serine and arginine rich splicing factor 11): S449 down
- STAT3 (signal transducer and activator of transcription 3): Y704 down
- BCLAF1 (BCL2 associated transcription factor 1): S648 down
- BET1L (Bet1 golgi vesicular membrane trafficking protein like): S9 down
- SRGAP2 (SLIT-ROBO Rho GTPase activating protein 2): S916 down
- CSPP1 (centrosome and spindle pole associated protein 1): S459 down
- BAG3 (BAG cochaperone 3): T406 down
- CTTN (cortactin): T401 down
- G3BP1 (G3BP stress granule assembly factor 1): S232 down
- AFF1 (ALF transcription elongation factor 1): S588 down
- MAPKAPK5 (MAPK activated protein kinase 5): T368 down
- IWS1 (interacts with SUPT6H, CTD assembly factor 1): S720 down
- KDM5A (lysine demethylase 5A): S204 down
- TNS1 (tensin 1): S1297 down
- NOL7 (nucleolar protein 7): S133 down
- OBI1 (ORC ubiquitin ligase 1): S719 down
- HRC (histidine rich calcium binding protein): S221 down
- IGF2R (insulin like growth factor 2 receptor): S2409 down
- DNTTIP2 (deoxynucleotidyltransferase terminal interacting protein 2): T61 down
- TRPS1 (transcriptional repressor GATA binding 1): S830 down
- DYNC1I2 (dynein cytoplasmic 1 intermediate chain 2): S81 down
- CDC25C (cell division cycle 25C): S216 down
- PLIN3 (perilipin 3): S241 down
- MBD3 (methyl-CpG binding domain protein 3): S85 down
- ORC6 (origin recognition complex subunit 6): T195 down
- CDC42EP4 (CDC42 effector protein 4): S292 down
- TCOF1 (treacle ribosome biogenesis factor 1): S1378 down

Proteins with sites that go both ways (8):
- MKI67 (marker of proliferation Ki-67): S1937 up; S1207 down; S1636 up
- NCOA3 (nuclear receptor coactivator 3): S857 up; S728 down
- ACIN1 (apoptotic chromatin condensation inducer 1): S838 up; S561 down
- SRRM1 (serine and arginine repetitive matrix 1): S638 down; S450 up
- AHNAK (AHNAK nucleoprotein): T324 up; S5841 down; S5763 down
- PLEC (plectin): S4382 down; S4386 up
- SRRM2 (serine/arginine repetitive matrix 2): S295 up; S1320 down; S1857 up; S876 down
- RBM8A (RNA binding motif protein 8A): S42 up; S24 down
